Perturbed factor: Gata2 (DataSet_11_322)
Species: Mus musculus
Database: KnockTF
Method: differential expression after knockdown or knockout of a transcription factor or cofactor; direction is not given

Most changed genes, in the source's order (200):
Snx20, Zfp366, Siglecl2, Rinl, Ghrhr, Kif24, Ctcfl, Gm14405, Veph1, Ppp1r3d, A530013C23Rik, Mmrn2, Ptcra, Setmar, 4930429F24Rik, Disc1, Nkain2, Capns2, Apoo-ps, Best2, Oprm1, Sstr2, Fam228a, Alox5ap, Mir370,
Sfrp5, Fut1, Lgals7, Parail, Kcnj8, Ern2, Sp140l2, Aqp5, 1700113A16Rik, Bmp8b, Vcam1, Zfp759, Cilp, Ptpn22, Myl10, S100a6, Capn9, Kcnh1, Acta1, H2-T25, Aldoart1, Kif18a, Pla2g2d, Cxcr2, C1qtnf6,
Mybphl, Csf3, Gm14057, Dao, Oaz3, Aard, Gm3558, Cfc1, Abca8a, Pigw, Grem1, Nkd2, Rgs3, 9430037G07Rik, Abcb4, Rtn4r, Glis1, Gm9758, Mchr1, Upk3a, Tnfsf15, Shisa6, A630095N17Rik, 4933413J09Rik, Zfp1003,
Rfx4, Dock2, Nfe2, Pcp4, Cd248, Plin1, Wnt5b, Angptl1, Ccpg1, Gm14827, Il19, Nxph1, Muc5b, Impg1, Prss16, Gmfg, Npbwr1, Speer4c2, Pbld1, Aldh3a1, Fa2h, Frem2, Gm12669, Defb42, Asnsd1,
Serpinb11, Glipr1, Foxh1, A230009B12Rik, AI504432, Rgs9bp, Fat4, Sp140l1, Nat2, Slc5a8, Oscar, Maf, Fam151b, Smok4a, Ssxb14, Galr1, Slamf1, Spag16, Prkg1, Podnl1, A730020E08Rik, Slc28a3, Gm10658, Itpripl1, Ncaph,
Cimip6, 1810009A15Rik, Gm3219, Nos1ap, Nudt16, Fmo1, Trpv3, 4930555G01Rik, Zfp213, Txk, Gm14204, Igsf21, Snord89, Stra6, Sox7, Plekhh2, Myof, Hsf5, Gm15910, Arhgef33, Jrk, Slco2a1, Zp2, Ddc, Lmcd1,
Fbp2, Ces2c, Ccdc90b, Gm16793, Zfp820, Fam228b, Tssk4, Mir1938, Prdm8, Itm2a, Wfikkn1, Nr2c2ap, Vwde, Crispld1, Ushbp1, Mpped1, St6gal2, Dkkl1, Plekhd1, Gp1ba, Kcp, Lpl, Slfn8, Gsc, Pcdha1,
Gm5141, Gm10406, Gvin1, Ccdc170, Cldn2, Kif12, Lingo2, Pcdha5, Atp6v1g3, Nppc, Col4a4, Rnaset2a, Polr3g, D830030K20Rik, Vps51, Vmn1r210, Dnajc24, 2010310C07Rik, Nfe2l3, Ptprb, Ca10, H2-M5, Rwdd3, Spata21, Mapkapk5
